CPC004 VCAP 24H-diclofenac sodium-10.0
Homo sapiens, Enrichr library LINCS L1000 Chem Pert

Set type: genes differentially expressed after treatment with a drug or compound
Resource: https://clue.io/

Up-regulated or higher (7):
- CALY (calcyon neuron specific vesicular protein)
- GABRR2 (gamma-aminobutyric acid type A receptor subunit rho2)
- EXT1 (exostosin glycosyltransferase 1)
- BABAM2 (BRISC and BRCA1 A complex member 2)
- GABRP (gamma-aminobutyric acid type A receptor subunit pi)
- CENPC (centromere protein C)
- ARHGAP15 (Rho GTPase activating protein 15)

Down-regulated or lower (16):
- TMT1A (thiol methyltransferase 1A)
- KCND2 (potassium voltage-gated channel subfamily D member 2)
- RREB1 (ras responsive element binding protein 1)
- KIR3DL1 (killer cell immunoglobulin like receptor, three Ig domains and long cytoplasmic tail 1)
- ISL1 (ISL LIM homeobox 1)
- CUL9 (cullin 9)
- ALDOA (aldolase, fructose-bisphosphate A)
- TCF12 (transcription factor 12)
- EYA2 (EYA transcriptional coactivator and phosphatase 2)
- BNIP3 (BCL2 interacting protein 3)
- KRT19P2 (keratin 19 pseudogene 2)
- PPIA (peptidylprolyl isomerase A)
- ARSD (arylsulfatase D)
- CLEC1B (C-type lectin domain family 1 member B)
- PPFIBP2 (PPFIB scaffold protein 2)
- PSORS1C2 (psoriasis susceptibility 1 candidate 2)
